Gene list: BRD-K29395450_PIK-93_MCF10A_3_h_10_um
Species: Homo sapiens
Database: Harmonizome dataset LINCS L1000 CMAP Signatures of Differentially Expressed Genes for Small Molecules
Set type: small molecule perturbation
Association: gene-small molecule associations by differential expression of gene following small molecule perturbation
Measurement: gene expression by L1000 assay

Increased expression (41):
1060P11.3 APOD ATF3 CBLB CCNG2 CD24 CFD CFH CRYM DDX3Y DPT FBN1 FGFR2 FSTL1 GABRE GADD45B GOLM1 GPX3 HBP1 ITGBL1 KHDC4 KLF6 LPL MKNK2 MUC5B
MX2 NR3C1 PIK3IP1 PMAIP1 PTK2 RARRES1 RGS1 RPS4Y1 SNHG32 SRGN STX1A SYNE2 TMSB15A TSC22D3 TSPO TUFT1

Decreased expression (36):
- ABCG2 (ATP binding cassette subfamily G member 2 (JR blood group))
- ANPEP (alanyl aminopeptidase, membrane)
- BHLHE41 (basic helix-loop-helix family member e41)
- CCN1 (cellular communication network factor 1)
- COL18A1 (collagen type XVIII alpha 1 chain)
- CTSZ (cathepsin Z)
- CXCL8 (C-X-C motif chemokine ligand 8)
- EFNB2 (ephrin B2)
- EGR1 (early growth response 1)
- EGR3 (early growth response 3)
- EIF4G1 (eukaryotic translation initiation factor 4 gamma 1)
- ENDOD1 (endonuclease domain containing 1)
- FABP7 (fatty acid binding protein 7)
- GUCY1A1 (guanylate cyclase 1 soluble subunit alpha 1)
- HHEX (hematopoietically expressed homeobox)
- IL1B (interleukin 1 beta)
- KRT18 (keratin 18)
- KRT19 (keratin 19)
- LAMA3 (laminin subunit alpha 3)
- LAPTM4B (lysosomal protein transmembrane 4 beta)
- LEF1 (lymphoid enhancer binding factor 1)
- LTF (lactotransferrin)
- MAP7 (microtubule associated protein 7)
- MMP9 (matrix metallopeptidase 9)
- PALLD (palladin, cytoskeletal associated protein)
- PHLDA1 (pleckstrin homology like domain family A member 1)
- PHLDA2 (pleckstrin homology like domain family A member 2)
- RBP1 (retinol binding protein 1)
- SELL (selectin L)
- SLC25A13 (solute carrier family 25 member 13)
- SPON1 (spondin 1)
- SPON2 (spondin 2)
- TBX2 (T-box transcription factor 2)
- TMEM158 (transmembrane protein 158)
- TNC (tenascin C)
- XIST (X inactive specific transcript)
